Organism: Homo sapiens
Source: Harmonizome dataset Carcinogenome Chemical Perturbation Carcinogenicity Signatures
Set type: small molecule perturbation
Association: gene-small molecule perturbation associations by differential expression of gene following small molecule perturbation
Measurement: gene expression by L1000 assay

Increased expression (30):
- STK10 (serine/threonine kinase 10)
- NOTCH1 (notch receptor 1)
- STIMATE (STIM activating enhancer)
- IKBKE (inhibitor of nuclear factor kappa B kinase subunit epsilon)
- MAP7 (microtubule associated protein 7)
- ADGRE5 (adhesion G protein-coupled receptor E5)
- LAGE3 (L antigen family member 3)
- CHN1 (chimerin 1)
- TIAM1 (TIAM Rac1 associated GEF 1)
- LCN2 (lipocalin 2)
- SFTPB (surfactant protein B)
- INTS3 (integrator complex subunit 3)
- PNKP (polynucleotide kinase 3'-phosphatase)
- IKZF1 (IKAROS family zinc finger 1)
- CSK (C-terminal Src kinase)
- KLHL21 (kelch like family member 21)
- MYLK (myosin light chain kinase)
- LOC122526780 (uncharacterized LOC122526780)
- RAB21 (RAB21, member RAS oncogene family)
- AGL (amylo-alpha-1,6-glucosidase and 4-alpha-glucanotransferase)
- MCM3 (minichromosome maintenance complex component 3)
- CASP2 (caspase 2)
- GADD45A (growth arrest and DNA damage inducible alpha)
- CCNH (cyclin H)
- HEATR3 (HEAT repeat containing 3)
- TIMM22 (translocase of inner mitochondrial membrane 22)
- PFKL (phosphofructokinase, liver type)
- GSTZ1 (glutathione S-transferase zeta 1)
- GATA2 (GATA binding protein 2)
- GALT (galactose-1-phosphate uridylyltransferase)

Decreased expression (15):
- IARS2 (isoleucyl-tRNA synthetase 2, mitochondrial)
- CCNB2 (cyclin B2)
- CNDP2 (carnosine dipeptidase 2)
- OXA1L (OXA1L mitochondrial inner membrane insertase)
- PCK2 (phosphoenolpyruvate carboxykinase 2, mitochondrial)
- GNAS (GNAS complex locus)
- PRPF4 (pre-mRNA splicing tri-snRNP complex factor PRPF4)
- DNM1L (dynamin 1L)
- LDHD (lactate dehydrogenase D)
- KDM3A (lysine demethylase 3A)
- TLR4 (toll like receptor 4)
- WASHC4 (WASH complex subunit 4)
- TRIB3 (tribbles pseudokinase 3)
- NRIP1 (nuclear receptor interacting protein 1)
- TLCD3A (TLC domain containing 3A)

Gene list: CRCGN010_HEPG2_24H:D10
n-nitrosodiethanolamine 4.93 um perturbation at 24 h in HEPG2 (Carcinogenome)
